Organism: Homo sapiens
Source: Harmonizome dataset LINCS L1000 CMAP Signatures of Differentially Expressed Genes for Small Molecules
Set type: small molecule perturbation
Association: gene-small molecule associations by differential expression of gene following small molecule perturbation
Measurement: gene expression by L1000 assay

Increased expression (23):
- 1060P11.3
- BAMBI (BMP and activin membrane bound inhibitor)
- CA12 (carbonic anhydrase 12)
- CLU (clusterin)
- EREG (epiregulin)
- ID4 (inhibitor of DNA binding 4)
- IGKV4-1 (immunoglobulin kappa variable 4-1)
- IGLJ3 (immunoglobulin lambda joining 3)
- IL1B (interleukin 1 beta)
- JCHAIN (joining chain of multimeric IgA and IgM)
- JUN (Jun proto-oncogene, AP-1 transcription factor subunit)
- LDOC1 (LDOC1 regulator of NFKB signaling)
- LPAR6 (lysophosphatidic acid receptor 6)
- MGP (matrix Gla protein)
- PEG3 (paternally expressed 3)
- RARRES1 (retinoic acid receptor responder 1)
- REG1A (regenerating family member 1 alpha)
- ROBO1 (roundabout guidance receptor 1)
- S100A8 (S100 calcium binding protein A8)
- SFRP1 (secreted frizzled related protein 1)
- TCF4 (transcription factor 4)
- TNFRSF21 (TNF receptor superfamily member 21)
- TST (thiosulfate sulfurtransferase)

Decreased expression (10):
SORL1, ADH5, RPL37A, PIN1, HMGCS1, RPS11, GRN, PPARG, FUT8, ALCAM

Gene list: BRD-A15415227_GW 1929_PC3_6.0_h_10.0_um
